Organism: Homo sapiens
Source: Harmonizome dataset LINCS L1000 CMAP CRISPR Knockout Consensus Signatures
Set type: gene perturbation
Association: gene-gene associations by differential expression of gene A following perturbation of gene B
Measurement: gene expression by L1000 assay

Increased expression (249):
ATP6V1D, PLAAT3, CHAC1, NIBAN1, RRS1, CITED2, PDZK1IP1, SERPINE2, PLK2, ARL4A, TMEM158, GALC, PRAME, CA12, TFPI2, DDAH1, MET, TLK2, SERPINI1, TPD52L1, ADM, SCGB1D2, CST1, TESC, PLAAT4,
GJA1, LSM5, BASP1, AKR1C3, TNFSF10, TNC, HPGD, TXLNA, UCP2, APOD, TUBB2A, SULT1C2, SCGB2A2, TGM2, NAV3, RIT1, AGT, ALOX5AP, FGFR1, CST7, ALDH2, PLIN2, ATXN1, AMIGO2, CD48,
CXCL1, COL15A1, IGF2BP3, RRAGA, CRISP3, IDO1, ITM2A, TCN1, FNDC3B, RTN2, STC2, LCN2, CXCL13, CXCL10, TDO2, CHD7, LTF, CSRP2, PAEP, CST4, MAF, PMP22, KDM5D, AKR1B1, SPATS2L,
ACTN1, INHBB, CLEC2B, COL4A5, TPSAB1, MAP7, H2BC5, PLOD2, AOC1, USP3, DKK1, SCD, P3H2, JPT2, TNFAIP8, STC1, PMEL, SMS, CALB1, ADO, REG1A, COCH, LEF1, CX3CR1, S100A12,
TLE4, CCL2, SSX1, SLC3A2, CDC42EP3, APOBEC3G, HSPA2, DEPTOR, GPR88, ARG1, GADD45A, CLNS1A, TBL1X, MYOF, DDX3Y, MYRF, SOX9, S100A10, GEM, QPCT, IGFBP1, INAVA, HS2ST1, TUFT1, KLK11,
ALOX5, PCP4, LRRC8D, CKS2, KCTD14, PIR, CXCL11, MAN2A1, NID2, MICB, CAPN3, GOLM1, LCP2, STK17A, MITF, RELB, HTATIP2, NTS, CPA3, RRAGD, ASNS, ANXA1, CXCL5, SLC38A1, CTSV,
ODC1, EPB41L3, TYMP, OGFRL1, RBM47, FXYD2, NAMPT, BCL2A1, ACSL4, DUSP14, GRIA2, PXN, RTN3, BIN2, BLVRB, TM7SF2, HAL, GATA6, KRT7, VLDLR, LITAF, UXT, CTSH, PERP, CALML4,
PPME1, G0S2, ACSL1, ITGAM, LIF, EMX2, RUNX3, RPS4Y1, CEACAM1, PCOLCE2, GPR65, PODXL, KANK1, DUSP10, FAM50A, TACSTD2, LBH, ADCY1, ZNF45, DBF4, TAX1BP3, CNN1, SOCS1, CTSL, PSTPIP2,
STK26, NACC2, SMG7, CADM1, BAG2, PELO, SALL1, HP, ROR1, VOPP1, FBLN1, CAV2, HGD, SFN, GPR37, DEGS1, PCLAF, BDNF, CORO1A, CLTA, C1GALT1, FZD2, PTGER4, TGFBI, PBLD,
PRP4K, CKAP4, LAMB1, SLC7A7, PPFIA1, CELSR1, WT1, TWF1, MID1, IDE, SPEN, EFHD1, ZNF711, PFKP, CXCL9, H2BC9, CEACAM8, KYNU, PLA1A, SLC4A2, VEGFA, THAP12, SLCO4C1, NRBF2

Decreased expression (249):
TSPAN13, MT1E, XPO7, COPS7A, MT1M, MBOAT7, LYZ, CXCL12, DNAJA3, ADIRF, MT1F, MGP, TMT1A, EIF5A, ASCL1, NUDT9, TMEM100, SPARC, SPARCL1, COQ8A, MT1G, MT1H, LCP1, ITM2C, HMGCS1,
CACNA2D2, XIC, ADH1C, MT1HL1, PDGFRL, C7, ECM1, ID3, FXYD6, CRABP1, NPTX2, SLC26A2, TCIM, TFPI, SLC5A6, MTUS1, WDR7, PRMT1, SORBS3, TMED9, PDZD2, ID1, SORL1, PLA2G2A, ADH1B,
RETREG1, TSPYL5, ISOC2, MT2A, IL1R1, FHL1, CAD, EIF4EBP1, SLC12A2, FKBP10, CRIP2, CBFB, MYBL2, PBK, AP1S1, DKK3, BAALC, TNNC1, TXNIP, IFRD2, CPE, THBS2, OPHN1, FCN3, ITGBL1,
TMEM204, TBC1D8B, PDLIM2, ERLIN2, SLC4A4, PLPBP, SPRED2, CASP2, COL10A1, CD93, MCL1, NR2F2, POLR2I, SDC2, ISLR, EMP2, MT1X, AOX1, CIRBP, EEF1A2, SELENOW, ERG, CHEK1, PIGP, SLC25A12,
GUCY1A1, SFTPD, ITGA10, PBX3, CLIC5, PRELP, ASS1, SUSD4, UGT2B28, FAM114A1, CEACAM7, HSPB1, LAPTM4A, PDAP1, STON1, HACL2, ASH2L, XPNPEP1, TFF1, NEBL, STK39, FGFR3, COX7A1, CPT1A, ADD3,
TMEM50B, AQP1, ACD, FGFR2, ATP5MC2, BMP2, GNPTAB, GABARAPL2, HEY1, TPM2, SLC19A1, TIMP3, KDELR3, H1-0, PLLP, CD302, CRABP2, UBE2E3, THBS1, PDIA3, CYRIA, LMO3, DLST, PEG3, SSPN,
ALDOA, IFI30, TP53, PER1, DIRAS3, EFNA1, CCN2, SPHK1, TIMM17B, CST3, FKBP5, NUDT21, HBB, TMBIM1, ETS2, MEG3, ERGIC3, FIS1, L1CAM, PCSK1N, SYBU, ENPP1, ROBO1, SPPL2B, SRPRA,
RUVBL1, NUCKS1, SELENOP, CHRDL1, GPD1L, ETFB, TERF2, GPSM2, GLT8D2, ATP1A1, LIMCH1, CDCA3, NR3C2, SLIT2, DHRS2, CLDN5, OGFOD1, ATP9A, GPA33, TBC1D9, RMND1, ATRAID, TRIM14, RNASEH2A, HSBP1,
U2AF1, NRN1, TMEM45A, FBXO21, RAP1GAP2, HYAL1, NT5E, APOLD1, XRCC5, KHDRBS3, GANAB, PRRX1, VAMP5, SFTPA2, SLC43A3, PAN2, TMEM214, ATP6V1B2, STK16, PCMTD2, SLC35A5, MOXD1, AAMP, FABP7, ASAP2,
NPY1R, AURKB, SEL1L3, SERPINA3, IRF6, SOCS2, LMAN1, RFC5, SCNN1B, WDR76, SPRY4, LINC00623, ZNF264, MAT2A, TFAP2C, NDUFAF3, ZNF587, GPC3, SH3BGRL3, MMACHC, GPX1, DNTT, PSCA, FLT3

Set: CREB3L4
cAMP responsive element binding protein 3-like 4. This gene encodes a CREB (cAMP responsive element binding) protein with a transmembrane domain which localizes it to the ER membrane. The encoded protein is a transcriptional activator which contains a dimerization domain, and this protein may function in a number of processing pathways including protein processing. Multiple transcript variants encoding different isoforms have been found for this gene. [provided by RefSeq, Dec 2011] (NCBI Entrez Gene Database, 148327)
Link: https://ncbi.nlm.nih.gov/gene/148327
